Organism: Homo sapiens
Source: Harmonizome dataset LINCS L1000 CMAP CRISPR Knockout Consensus Signatures
Set type: gene perturbation
Association: gene-gene associations by differential expression of gene A following perturbation of gene B
Measurement: gene expression by L1000 assay

Increased expression (249):
S100A8, PERP, MAP7, GAPDH, KRT14, KRT7, S100A9, LTF, TACSTD2, DSP, KRT5, GNAS, KRT23, KRT6A, GADD45A, RGCC, CSTA, AQP3, KRT17, IPO13, KLK5, SMAD7, FNDC3B, LCN2, S100A12,
VTCN1, TPD52L1, ALDH1A1, CDH3, BAD, HSPA1A, AMIGO2, BRD2, HMOX1, STK26, CA12, CLCA2, FTH1, CCN2, PPL, CP, KRT15, CYP4B1, CXCL10, MYO1B, SCGB2A1, CLEC2B, EFNA1, TP63, HTRA1,
ANXA1, SERPINB5, NEAT1, XIC, HLA-DQA1, AKR1C2, SLC39A8, AZGP1, ITGA6, S100A2, MET, HEBP2, KRT6B, TAP1, CD38, YPEL5, KRT16, DKK1, CTSD, SLPI, AKR1C3, WASL, INPP4B, INAVA, CXCL9,
SOX4, CSRP2, GABRP, AKR1C1, VPS37B, SLC38A1, CD14, PLAAT4, TNFRSF12A, GPR87, F5, KRAS, SPRR1B, PRG2, FOLR1, MYO6, JUP, MBD2, AUTS2, BTG1, LRP5, POU2AF1, UXT, CUX1, BIK,
CITED2, AEBP1, EFHD1, SERPINB2, KYNU, CASP10, SCGB2A2, PTK2B, PILRB, KANK1, KLK10, EIF6, MYH9, INHBA, SCGB1D2, AMDHD2, ATF7IP, BRD4, ATP6V1D, MYC, MFAP5, PXDC1, MMP7, SERPINA5, IER5,
QPCT, PROM1, NEU1, KLHL24, ADM, VPS51, MARK4, IGLL1, CCR2, CEACAM8, PLXNC1, TGFA, MARCHF6, KLF13, TES, EHF, NPC1, CD58, CEL, SLC6A14, ADAM10, GPNMB, ZBED2, IRS1, TRIM29,
TNFSF10, USP3, MAPK6, PIK3CA, SERINC1, YES1, ACTN4, WDR26, ANXA4, CIAO3, REXO2, KRT19, CCNA2, LRPAP1, EIF5, RNF103, KLK11, TXN, PPP1R14B, CLDN4, PLK2, TPSAB1, SNAI2, UPK1B, RC3H2,
S100A11, RGS19, RIT1, HSPA6, CHIC2, CRISP3, TLE5, MAB21L1, SLC31A2, RRAGC, PUF60, RRAGD, H2BC12, ZSWIM8, CDKN1A, PLXNB2, GRK2, ALDH8A1, KMT5B, TMEM259, ARHGAP29, CALD1, MZB1, GSR, COL18A1,
DEPTOR, CTSV, NINJ1, PRSS23, BAZ2B, KLK7, PLAAT1, NOTCH1, NDUFV1, MAFB, TMPRSS4, CYP4F3, ERMP1, MIR22HG, CXCL8, TGFB1, PPFIA1, PON3, CUL1, DSC2, RGS16, YBX3, ARID1A, PDP1, RALA,
CNOT4, RBMS1, ZNF281, RNF6, CNOT3, DNAJA1, CST1, CYB5R1, IL6R, EMP1, H2BC5, TLN1, SCGB1A1, SENP6, SUSD6, AGAP1, ATP6V0D1, TIMP3, CYTIP, HSPA4L, CD163, ANXA3, MPZL2, LSS

Decreased expression (250):
CHEK2, MBD1, TFF3, EPHB2, AKR7A2, MT1E, NUP85, MT1H, AKR7A3, FXYD6, TFF1, PLA2G2A, MYBPC1, ANO10, CXCL12, DLK1, MT1HL1, NTS, NBL1, ACAT2, PRUNE2, ID1, ALDH1A2, MT2A, SRGN,
GOLM1, CDC20, LAGE3, TSPAN8, NDN, PPARG, MT1G, MT1F, KRT20, MEN1, RNASEH2A, QKI, SRPX, MMD, OLFM1, ASH2L, PCSK1, DHRS11, DIAPH2, FCGBP, ANK2, LEFTY1, NID1, SLC26A3, CXCL14,
EIF1AY, FABP1, SPINK1, COQ8A, MTMR11, NCAPD3, SMCO4, FSTL1, FANCL, ANXA5, THYN1, BIRC3, DNAJA3, JPT1, IGFBP5, DCXR, PLP1, L1TD1, GSTT2, PIP4K2B, HERC5, SLC26A2, UQCRC2, RNASET2, PLAT,
LRRC17, RGS1, PACSIN3, OCRL, GPM6B, KDM5D, SLC4A4, JAM3, CLCA1, ADCY3, SIDT2, ANXA6, FOXF1, CREB3L1, ACOT7, TTN, ECI2, ERLIN2, SYBU, ACAA2, TRMT5, WNT5A, IRS2, NPY, OLFML3,
COLEC12, FHL1, LGALS1, C7, MT1M, HEPH, PBX1, RPS6KA2, EEF1A2, ARL6IP1, DDR2, RET, ARHGAP6, GPA33, NETO2, EIF4EBP1, ACTA1, DNASE1L3, DES, TMEM100, LDB2, HMGB3, ASCL1, ARMCX2, MYL1,
ATP10B, FADS1, PRKCA, NEFH, CEACAM5, ABCA8, SST, CCNF, PADI2, NES, ZCCHC24, FAR2, NTRK2, HADHA, IMPDH2, PRPS2, ATP1A2, LMNB1, MYL2, FGFR1, SLN, MYH2, BLM, MAGED2, HAUS4,
HILPDA, ENO2, SIRT3, LCP1, F8, COL1A2, CH25H, MFAP4, ERAP2, PAPSS2, DEFA5, ATP8A1, TNNI2, GPR183, PCYOX1L, CD83, R3HDM2, NPTX2, DCHS1, ALDOC, TNNC2, CDC42EP4, A2M, ADIRF, FTO,
SULT1B1, NANOG, NUCKS1, PBX3, RHOT1, ECHDC2, PRSS3, LANCL1, KLHL41, CHGB, PRDX2, PRKDC, CDCA4, NAP1L1, FBLN1, SPARC, PDIA3, CFD, IRF8, LARS1, MYOT, MEP1A, DIRAS3, NUP93, TPM3,
ZNF106, DEFA6, ELOVL6, EGR3, PARN, PCGF2, AGTR1, TRPA1, RCAN1, GCA, MT1X, NPY1R, DET1, NCAPH, ZNF589, ITSN1, TDP1, NLRP2, RWDD3, OAS1, DMD, ENO3, AOC1, SNCAIP, RPS4Y1,
AKAP7, BIRC5, SLC25A37, PITX3, SPAG16, PKIA, KIFAP3, PSAT1, DPYSL3, GSPT2, CHRDL1, G3BP1, RTCB, SI, SAMSN1, PRIM1, PTPRN2, GSTM3, SOAT1, C1orf54, SACS, GUCY2C, SUB1, CRABP1, PTK2

Gene set: SARM1
sterile alpha and TIR motif containing 1.  (NCBI Entrez Gene Database, 23098)
Link: https://ncbi.nlm.nih.gov/gene/23098
